# BRD-K71123535

Organism: Homo sapiens
Source: Harmonizome dataset LINCS L1000 CMAP Chemical Perturbation Consensus Signatures
Set type: small molecule perturbation
Association: gene-small molecule associations by differential expression of gene following small molecule perturbation
Measurement: gene expression by L1000 assay

Increased expression (229):
FDFT1, LRPAP1, NUCB2, PNP, MTHFD2, BLCAP, UBE4A, PTTG1IP, CD8A, ERO1B, CRELD2, SMIM14, ANAPC5, TBPL1, CORIN, KLRK1, MFAP3L, TMEM62, TMEM97, PPP1CC, ADGRG2, TMCO1, G3BP1, SPIB, ELF5,
TXK, EZH1, SIGLEC6, PCTP, GNRHR, MBD1, MPPE1, VPS26A, SYT1, SARAF, EPRS1, MON1B, USP53, TNFRSF10B, DHRS2, NANS, TMEM41B, OVGP1, TLE4, ZNF10, CPA2, EIF1, HHIPL2, LAMP2, CNNM4,
TBX19, FECH, STAT4, ATXN2L, NAALAD2, RLN2, WARS1, PAPSS1, RPLP0, ZNF211, TBC1D30, IP6K2, STMN1, REPS2, IDH1, KLRD1, NR4A1, PDCD4, CA5B, KANSL1L, COQ8A, CCL5, SLC46A3, ADCYAP1R1, SERINC3,
UBR7, SLC35B1, PDK3, PYCR1, RGS2, TRAPPC2, CIITA, YPEL1, SGPL1, CCNG2, FOXO3, MANF, HACD2, RTN1, TSPYL1, COL8A2, RPS27, SAYSD1, SDF2L1, NGLY1, PLCG2, SEMA6D, MB, VKORC1, MARCHF8,
GLRX, SLC9A6, TAP1, GNRH1, ZNF451, MAN2B2, THAP9-AS1, PRSS1, HSD17B7, PRKCB, CD160, PRKAR2B, PARD6B, CYB5R1, F11R, WIF1, TOB1, HERC4, SPAG9, RGS9, CCNA1, IDI1, BPGM, NENF, GCH1,
TTC13, ERG28, OSER1, ADIPOR1, LRP2BP, ACTN2, NKG7, PDIA3, ADAMTS9, EAF2, IL37, KDM4A, EGR4, PDIA2, NSF, TTLL3, CYB5R3, MYH6, EBLN2, SLC38A1, ATP6V0A2, RPLP1, TESK2, PGRMC1, ABCA12,
ANK3, AURKC, TERF2IP, KLF8, PAK3, SLC67A2, ZKSCAN5, ATG13, SEPHS2, NHS, RSRP1, ULK1, VCPIP1, WDTC1, TRAFD1, SYNPO2L, DRICH1, RLN1, TENT5A, CDS1, KCTD9, SLC68A1, H2AP, ATG16L1, ZNF222,
UBE2A, NAGA, EIF1B, SLC30A1, HSD17B12, TBX21, MICA, PSAT1, ABI3BP, RNMT, RBM22, KLRF1, BNIP3L, PPIE, LMAN2L, ERP44, STEEP1, SUCO, CUZD1, TOMM34, ZXDC, NAA16, PADI2, NR4A3, RAPGEF2,
AACS, GPATCH2, TENT5C, CAB39, HLA-F, EPHA7, PRF1, NOSIP, CTNND2, ZMYM5, KIAA0513, PTPRR, CYFIP2, COBL, MAP1LC3B, GLA, YIPF6, PF4, ZRSR2, PIGA, USP4, UPK3A, MFSD1, FNDC11, MAP3K13,
TPK1, CREG1, MKLN1, SNAP23

Decreased expression (193):
EPHB4, SNRPF, COL4A1, SPRR1B, WNT2B, SFN, ZEB1, COL1A1, ZNF512B, ACOX2, SHBG, PDE8B, MYO5A, PLS3, RHCG, PBX2P1, RAB23, SIPA1L3, PAFAH1B1, LUM, ELK4, LAMA4, PAXIP1, TAF1, SPARCL1,
TYRO3, PLA2G3, PCDHGA10, ORAI2, STAT6, TMEM204, CPN1, COL1A2, KRT6A, LY6D, IL33, HOPX, SPRR1A, TRIM16, PFN1, COL3A1, TMC6, CHRD, MUS81, EPHB1, ZNF219, KALRN, PLSCR4, MRGBP, IGFBP4,
PGM5, TIMM50, PSG6, PTPRK, RABEP1, CNTNAP1, CYP2A6, DENND2B, RAD23A, JMJD7, EXOSC2, COL4A2, LRP5, FCN3, PIEZO1, ALKBH4, MAP3K6, FOXE1, FHL3, VEGFB, MSC, GRM1, PKP3, COA7, RSL1D1,
FSTL3, RHOB, EGFL7, ST3GAL2, ARHGEF38, PRKAR1B, DDX19A, TOR4A, ITGA1, SPRR3, PUS7, CA14, SHANK1, KCNC1, SLC8A2, NACC2, NQO1, SPRR2B, MRPS27, ABCA1, GPHN, COLEC10, AMD1, SINHCAF, ASH1L,
KCTD15, WDR82, CDK4, NEU3, LRFN4, ARHGEF17, GABRA1, FILIP1L, JRKL, PDLIM7, FADD, MUC3A, NCR3, LAMC1, FLNC, CAPN15, GSTM4, HSPB6, TGFB1I1, BHMT2, GGA3, TMEM223, SLC39A2, DDX47, PPP3R1,
TPM4, GPR3, ARHGAP35, METTL8, ALDH1A1, NR2F1, CNN2, KCNC4, MEGF8, ANP32A, B4GALNT1, ABCC6, ALX3, NCS1, ARHGAP6, SREK1IP1, ZNF702P, KLHL23, MRPS7, RAD50, AOC3, PCP4, ENTR1, IVL, KRT8,
AICDA, POSTN, CDK9, PALB2, RASL10A, FLNA, PPM1F, GFRA4, LEP, CALML3, SNRPB, MAPKAP1, SNX5, F2R, BMP8A, SZRD1, TMPRSS11D, EHBP1, HTR6, VPS72, ZYX, N4BP3, MED22, MRTO4, EIF5A,
PLEKHJ1, IL4R, SLC22A7, NOL11, GPNMB, IPO9, TIMM9, ADSS2, RMND5B, RMND1, KRT6B, IFI16, ATP5MC3, EPS8L2, RPS14, FCER2, FBXL2, LTBP2
